Gene set: CPC001 VCAP 6H-ntncb hydrochloride-10.0
Species: Homo sapiens
Database: Enrichr library LINCS L1000 Chem Pert
Set type: genes differentially expressed after treatment with a drug or compound
Resource: https://clue.io/

Up-regulated or higher (31):
ADH5 ARHGAP28 BATF CA12 CACYBP CBFA2T2 CDC20 CDK2 CDS2 CFAP45 CHRDL1 CHRND CIZ1 CLCN7 CLPX CLTA CRISP1 DLGAP1 DNAJC9 DSG2 EP400 EPRS1 GMNN GNB5 HK2
MSH6 NAXD NOTCH1 PCLAF SPP1 TBC1D1

Down-regulated or lower (6):
- BLK (BLK proto-oncogene, Src family tyrosine kinase)
- ALDH6A1 (aldehyde dehydrogenase 6 family member A1)
- CYLD (CYLD lysine 63 deubiquitinase)
- NOP14-AS1 (NOP14 antisense RNA 1)
- ANAPC5 (anaphase promoting complex subunit 5)
- REX1BD (required for excision 1-B domain containing)
